Organism: Homo sapiens
Source: KnockTF
Method: differential expression after knockdown or knockout of a transcription factor or cofactor; direction is not given

Most changed genes, in the source's order (500):
RIPOR2, VSIG1, MMP3, PLA1A, COL21A1, PSG1, SLIT3, CTNNA2, CPA5, ATP2C2, SCG3, IRS2, KSR2, PSG9, AK5, TREM1, CPM, INPP4B, ACAP1, GOLGA6A, VAT1L, RFPL4A, IRF4, ABCA13, PSG2,
SEMA5A, KEL, C14orf39, RBMS3, DKK2, MCTP1, KNDC1, LOC93432, PODNL1, AQP3, KCNAB1, B3GALT5, SCN7A, CLIP4, GFPT2, DENND2A, COL17A1, LAMC2, NCAM2, TNFSF15, DKFZp434J0226, SAMD5, SLC34A2, PSCA, ESR1,
KCNIP4, NRAP, COL6A3, KCNH8, IL23A, PRICKLE1, TMEM212, KLHDC7B, UGT1A3, GULP1, SLC8A2, HECW2, BACH2, ITGBL1, PAX2, SLC1A3, TRPS1, LINC02145, MCF2L2, LAMB3, ALLC, GOLGA6C, DCLK2, CD163, REM2,
B3GNT5, HEPHL1, LAMA2, PRSS22, ADAM8, CLSTN2, S100A9, AMIGO2, RIC3, LSAMP, OR2H1, ADAM32, ADAM18, LILRA2, H1-6, COL1A1, SCEL, PRR20D, ASPRV1, COL11A1, RHOV, CCDC80, NPAS3, ARL14, RGS17,
OLFM4, NKX3-2, MMP7, TPSAB1, KCNQ3, PAGE2B, ATP8A2, KRTAP1-1, CD101, RAB27B, DRD4, CACNA1G, MRC2, SH2D3C, KLF8, UST, IL33R, COL10A1, CHRNA1, CNIH3, DOCK11, IPCEF1, PKHD1L1, ANKRD33, ALDH1A2,
SNPH, ANO4, LHFPL5, CNTN1, BCL11A, TNNT2, SERPINB2, PSG3, GRIK4, PATL2, CATSPERG, ANGPT2, PDE1A, CRYGN, GLT1D1, PRKCB, PCDHA10, ARHGEF4, DSG1, CYP2B6, PDIA2, MGAM, CDC42EP5, KIF1A, TIAM1,
DOCK3, LINC02381, GLI1, PSG4, S100A3, RASGRP1, XKR3, CCDC87, PAX5, PNMA2, AQP8, NECAB2, ZNF474, BCL2A1, HLA-G, KRT15, MYO18B, THSD7A, PSG11, PACRG, NCAM1, CABP1, PRR18, CIITA, ST6GALNAC3,
PIWIL3, ODAD3, RPLP0P2, GOLGA8IP, MYBPH, XKR9, IL40, RPH3A, CLEC18A, PCDHGA9, SLC4A8, ELMO1, LRP2, ARHGEF10, TNF, FLJ16779, PELI2, DCT, PKIB, MUC20, KRT20, ADAM28, PHEX, BCHE, TFCP2L1,
GATA5, VTCN1, CHST5, ENTPD1, BICDL2, SAMD14, MYEOV, P4HTM, MUC6, LDLRAD2, COL14A1, SBSN, RYR1, PGBD3, VGLL3, TEX12, FA2H, PRKG1, PLSCR5, ABCA9, IFI16, CBY2, MMP1, VXN, SIPA1L2,
G0S2, RAB34, TFF1, TINAG, FOXN4, NTN5, SLC13A4, ARHGDIB, LAMC3, MSN, PTPRT, PRKN, MAP7, SPINK1, PREX1, SERPINA9, CES1P1, RPS6KA2, LOC100133920, CIMAP1C, PRKG2, HSD17B3, RNASE2, SFTA1P, SEZ6,
TSPAN32, CYBRD1, APOL4, GRIK5, CEP15, FLRT1, BEST3, MUC4, ADAMTS16, PRDM8, PGM5, FGF19, SLC45A2, SLC43A3, EGR2, GEM, CALCRL, HBE1, MMP23B, BEX2, LOC153910, NFASC, S1PR1, BNIP5, C6orf52,
BAAT, KRT31, PSORS1C3, KRTAP3-1, SNCAIP, MAP3K5, CDH23, ST8SIA1, TNFRSF11B, TMEM105, FHDC1, MYH7B, TNFRSF6B, C1orf210, CELF2, PLCL1, ENOX1, TEX14, SLC17A1, WNT10A, TM4SF19, TRIM55, PPP1R3A, CFAP161, KIT,
CCR1, SYNPO2, FUT1, B3GNT4, CXCR2, ALDH1A3, DNM1P35, PLA2G2A, TMEM40, SDCBP2, PTHLH, NHLH1, SFRP5, CREB3L1, MIA, CORIN, LGALS4, GPBAR1, SYT15, MFSD2B, ZFR2, TMC5, CDH19, BIN2, CACNA1B,
SLAMF9, CD200R1, IZUMO1, DNAH10, PLA2G3, PPP1R1C, SLC6A16, SPOCK1, ARHGAP30, GDF9, HDAC9, ESRRB, LETM2, FLJ30679, OSBPL1A, CNTN4, EYS, RRAD, GMFG, MAP2, PRKAR2B, PTPRN, SYT1, RASL10A, KCNQ4,
ARHGEF6, MIP, MMP13, PSD2, SCHIP1, SYNPR, CAGE1, TRIM72, RNASE10, AQP12B, KRT12, COL15A1, CAMK2A, LGALS9, ANKRD31, KISS1, PLA2G4D, ARMC3, CCL26, TRANK1, ALOXE3, SNAI2, LRATD1, FXYD3, KLHL29,
NIBAN3, THSD4, TENT5C, PCDHA12, CCDC13, STAT4, TCN1, RARB, RAB38, SLIT1, GABBR1, TRIM6, HSPB7, FAM47E, MIXL1, NOX3, TSKS, DPP6, BRME1, DPEP2, LAIR1, SPDYE5, HSPA6, MAFA, UGT2B15,
LCN8, LOC344967, APLP1, CLEC2L, EID3, HBA2, DSCAML1, FOXP3, MGAT3, GSTT2B, ARMH1, STPG4, ZNF804A, CSRNP3, PCDHGC5, TBC1D29P, FASLG, IHH, HRH1, FXYD7, LAIR2, PRAM1, PDGFRA, GARIN1B, PHOSPHO1,
UPP2, RPPH1, DNAH7, ANKDD1A, ZNF418, FES, TMEM132B, CHI3L2, CPLX1, S100A14, ST8SIA5, JAKMIP2, SCIN, ETV7, LTK, ACTN2, CAV1, UNC5A, COL5A1, ESR2, RHBDL3, TRIM7, SNTG1, ADAMTS12, PTPRD,
KCNJ9, CX3CR1, GPR156, MACC1, CGB7, FER1L6, PLXNA4, CD22, LIMS2, TAS2R3, TMEM156, TUBA4A, TUBA8, KLF4, TREM2, LRRK2, MAFB, STRC, CCDC116, ICA1, TSHZ2, ACE2, ALPK3, FAM151A, LOC100132215,
IL2RB, VMO1, ENPP4, UGT2B4, KCNH4, BTN1A1, FBXL13, TH, C5orf47, OXCT2, TPRN, CD44, CARD16, UGT1A6, STARD8, MYO1F, NAALADL2, MAG, CPNE6, RRN3P2, ATP1A3, PHACTR1, HIVEP3, GALR3, SPTBN5

Perturbed factor: SRSF3 (DataSet_02_127)
